Organism: Homo sapiens
Source: Enrichr library L1000 Kinase and GPCR Perturbations
Set type: genes differentially expressed after knockdown, knockout, mutation or overexpression of the named gene
Resource: https://clue.io/

Up-regulated or higher (300):
PACC1, ZKSCAN5, CLEC1A, CCDC30, ARID3A, ZNF44, CFLAR, POLR2K, ATF2, PDE6H, GOLGA3, DHRS3, NXF2, MRS2, GDF11, PVR, ACBD3, SLAMF8, BMP3, GNPDA1, ULK1, MOGAT2, CEP63, ADPRH, GABRG3,
KIR2DL4, OSBP, STK16, CBLB, AFTPH, HPS1, SNX13, GATB, ADCYAP1R1, DAXX, APBB1, SAFB2, KDM3A, SULT1B1, TRAPPC6A, PSMD8, DPM1, RBM7, PKD2L2, SYNGR4, SMAD4, GGTLC1, RREB1, PAPOLG, PITPNM1,
RPS14, SLC14A2, SPR, RSRC1, LAMTOR2, SEC61G, TOGARAM1, KCTD15, GMEB2, GRIN2D, ZNF587, ZFYVE9, PPFIA4, TPRA1, PLP2, CEBPD, RNF186, HTN3, MYL9, HCN4, ABTB2, TFE3, FGFR2, TM7SF3, LOC51145,
KPNA4, ANK2, RARS1, AFG2B, DSCR4, ARL4D, PARD6A, GPD1, ITGB4, ARHGEF2, MARCHF8, C2CD2L, SLC7A4, LOC100131825, BZW2, GNAQ, HUWE1, KIAA0753, SND1-IT1, TM2D3, MYOM2, P2RY1, DDIT4, CCDC93, ATP6V1G2,
ELL, MLLT10, CD207, LBX1, LOC647070, TRMT1L, PDIA6, ABCC5, ADRA1B, GRM8, FOXJ3, GRIK1, BPNT1, PRKAG2, LATS1, RPL23AP32, HSPA9, GOSR1, BANP, POLH, PPP2R5B, LRRC8D, DDX5, ZNF292, SLC6A11,
TTC23, BRAF, TTLL5, TP53I11, KLF5, RLBP1, EN1, TLR4, EGLN1, PRPF4, RPL35A, IRGQ, ZNF451, GALE, GABRR1, NTSR2, ATP6V0B, ZFP36, KHDC4, HIF3A, GJA9, SOX14, SQSTM1, RAB23, CSNK1G1,
FAM114A2, GADD45A, PPP1R37, HLA-E, CLSTN3, FBXO40, DELEC1, ACVRL1, LOC57399, WSCD2, CETN3, CDKN1A, MED17, ZFP64, DBF4B, PPEF1, PIK3R2, FLT1, FLJ20712, OTUB2, TM9SF2, TFB1M, CBFA2T2, LAP3, PEX11A,
RALB, TP53BP1, ADTRP, PNPLA3, H2BC21, EMC3, TULP4, IL23A, SLC7A9, GPR15, GBX1, AOC4P, B2M, DYNLRB1, RXFP3, KLHL27, MCPH1, GAB1, HSPB3, GOT1, IGSF1, PCDHA2, TNFAIP8, MKRN3, TRIM36,
STAU1, NPY6RP, TICAM1, RHOV, SCIN, KCNA1, TMEM184B, TSG101, SSBP2, SOX4, ELF5, PITX3, STXBP5L, CALCRL, VPS53, RIC3, RNF113A, PDPR, DMTF1, FNDC3B, NSD3, NPC1, SSX7, MYL1, PPP2R5E,
MARCHF3, CDHR1, PRSS12, SF3A1, NEMF, FOXO3, FOXD3, SMR3B, RRAGC, YIPF4, MUC7, PLEKHG3, SPINK4, TBC1D29P, NPBWR2, PEX16, RB1, CASP7, BFAR, APH1A, FBP2, TAF4B, VAC14, GSC2, PDE1C,
RNF122, NRG1, VPS28, SYDE1, PDLIM1, GJB5, DSG3, PRDM10, TSHZ2, FUT1, SNAPC3, PNMA2, DDX27, TBX3, XPOT, RUNX1T1, HPS6, NCOA3, KIR2DL1, DYRK3, FLNB, AP4S1, PTPRB, CTBS, PTPRO,
CAMK2B, WRNIP1, HERC6, THSD7A, OR12D2, AP4E1, ZNF232, EDA, MINDY2, SHANK1, OPRK1, PSG4, KLF11, CATSPERB, HYOU1, TGOLN2, CCL25, PRMT2IP, TP63, CNOT4, HLA-G, USE1, RNF111, ZNF286A, KIR2DS2

Down-regulated or lower (300):
AANAT, AGPAT3, AKR7A2, AMPD3, ANKS1B, ANP32CP, ANXA7, ARHGAP17, ARID4B, ARL6IP4, ARMC7, ARPC1A, ASMTL-AS1, ATAD3A, ATP10D, ATP8A2, AURKC, BCAS3, BCKDHB, BIN3, BLCAP, BMPR1A, BRS3, BTNL2, C5AR2,
CAB39, CABP2, CASP2, CATSPERZ, CD247, CDC45, CDK4, CDK5R1, CELA2B, CFAP46, CHAC1, CLPS, CLSTN1, CMAHP, COG2, COLEC12, COPA, CORO1B, COX15, CPEB3, CRACDL, CRHR2, CSK, CT62, CTAGE11P,
CTDP1, CTRL, CUZD1, CYLC1, CYLC2, CYP2F1, CYP2W1, DBP, DCT, DCTD, DDB2, DERA, DESI2, DGUOK, DIAPH1, DNAI2, DNAJC17, DNAJC4, DNM2, DOCK1, DPP8, DSCC1, DZIP1, EEF1AKMT2, EEF1E1,
EGF, EIF4H, ENTPD2, ETFB, EVX1, EXOSC10, EXOSC5, FAM153A, FASLG, FAT1, FBXO41, FCGRT, FRMD1, FTCD, GEMIN6, GINS3, GNAI2, GNAS, GNAT2, GNB1, GNB1L, GPR39, GRB14, GRK1, GUCA1B,
GUCY2F, H2AX, H4C6, HDLBP, HEYL, HMGN2, HNRNPH1, HOXC8, HPSE2, ICMT, IFNA5, IFT88, IGHA1, IKBKB, IL21, IL3, INPPL1, IQCK, ITGAE, JMJD6, KANSL2, KATNA1, KAZALD1, KDM4D, KIAA0509,
KIF14, KIF2C, KIF4A, KIR2DL3, KLHDC4, KLHL35, KLKB1, KRT3, KRT36, LALBA, LAMP5, LBR, LDHB, LOC100093698, LOC100287483, LOC220077, LY6G6D, LYRM1, MCL1, MCM3, MED27, MIIP, MPIG6B, MPL, MRPS2,
MYCNOS, MYL12B, NAGA, NCAPG2, NGFR, NKX2-8, NKX6-1, NOC4L, NPPB, NR1H2, NSMF, NTSR1, NUDT2, NUDT3, NUP133, OBP2A, OPN1SW, OR1F2P, OR7A10, OVOL1, P2RX3, P2RY6, PAF1, PALS2, PAX2,
PCNA, PDC, PDX1, PES1, PF4V1, PGM1, PHTF2, PIN1, PIN1P1, PITPNB, PLA2G2E, PLAAT1, PLK4, PNKP, PNLIPRP1, POLR2D, POU4F2, PPARD, PPIA, PPP2R1A, PPP2R5C, PRDM2, PRDM8, PRPF31, PRR14L,
PRRX2, PSME1, PSMG2, PTPRN, PTTG1, PTTG3P, PUF60, R3HCC1L, RACGAP1, RAD51, RAD54B, RANBP1, RBM48, RCL1, RCOR1, RECK, REEP5, RER1, RERE, RHCG, RNF138, RPA1, RPL13A, RPL13P5, RPL18,
RPL22, RPL23A, RPL32, RPLP0, RPRD2, RPS12, RPS19, RPSA, SAA3P, SACS, SAMHD1, SCTR, SEC13, SF3A3, SH3BP1, SIVA1, SKP1, SLC11A1, SLC15A1, SLC24A1, SLC2A4, SLC30A10, SLC43A1, SMIM2, SMURF1,
SNRNP40, SOX3, SPACA1, SPAG7, SPATA6L, SPOUT1, SPP2, SRP72, SRR, SUPV3L1, SUV39H1, SUV39H2, SYF2, SYNCRIP, TACC1, TARDBP, TCF3, TFAM, THAP3, TIMM9, TMEM143, TMEM222, TMEM94, TMX1, TNK2,
TREH, TREX2, TRPC3, TRPV5, TRRAP, TSPO2, TTPA, TUBB3, TUBGCP2, TUSC3, U2SURP, UBE3C, UBE4B, UBR7, UCP3, UPF3A, USO1, UTP18, VPS13C, YBX3, ZBTB24, ZNF226, ZNF3, ZNF770, ZNF816

Set: NMUR2 knockdown 96h PC3
